# LJP006 HA1E 24H-PD-173074-10

Organism: Homo sapiens
Source: Enrichr library LINCS L1000 Chem Pert
Set type: genes differentially expressed after treatment with a drug or compound
Resource: https://clue.io/

Up-regulated or higher (119):
- ABHD4 (abhydrolase domain containing 4, N-acyl phospholipase B)
- ABHD6 (abhydrolase domain containing 6, acylglycerol lipase)
- ACAT2 (acetyl-CoA acetyltransferase 2)
- ACSL3 (acyl-CoA synthetase long chain family member 3)
- AKR1B10 (aldo-keto reductase family 1 member B10)
- AKR1C1 (aldo-keto reductase family 1 member C1)
- AKR1C2 (aldo-keto reductase family 1 member C2)
- ALDH2 (aldehyde dehydrogenase 2 family member)
- ALDH3A2 (aldehyde dehydrogenase 3 family member A2)
- ASAH1 (N-acylsphingosine amidohydrolase 1)
- ASNS (asparagine synthetase (glutamine-hydrolyzing))
- ASS1 (argininosuccinate synthase 1)
- ATF3 (activating transcription factor 3)
- ATF4 (activating transcription factor 4)
- BCL6 (BCL6 transcription repressor)
- BTG1 (BTG anti-proliferation factor 1)
- C1S (complement C1s)
- CBS (cystathionine beta-synthase)
- CDC42BPA (CDC42 binding protein kinase alpha)
- CDKN1A (cyclin dependent kinase inhibitor 1A)
- CEBPB (CCAAT enhancer binding protein beta)
- CRISPLD2 (cysteine rich secretory protein LCCL domain containing 2)
- CSRP1 (cysteine and glycine rich protein 1)
- CSTA (cystatin A)
- CTSH (cathepsin H)
- CYB5A (cytochrome b5 type A)
- CYP51A1 (cytochrome P450 family 51 subfamily A member 1)
- DCLK1 (doublecortin like kinase 1)
- DCN (decorin)
- DDIT4 (DNA damage inducible transcript 4)
- DHCR24 (24-dehydrocholesterol reductase)
- DHCR7 (7-dehydrocholesterol reductase)
- EBP (EBP cholestenol delta-isomerase)
- ECH1 (enoyl-CoA hydratase 1)
- ENPP2 (ectonucleotide pyrophosphatase/phosphodiesterase 2)
- EPAS1 (endothelial PAS domain protein 1)
- FABP4 (fatty acid binding protein 4)
- FADS1 (fatty acid desaturase 1)
- FADS2 (fatty acid desaturase 2)
- FDFT1 (farnesyl-diphosphate farnesyltransferase 1)
- FDPS (farnesyl diphosphate synthase)
- FGFR2 (fibroblast growth factor receptor 2)
- FRY (FRY microtubule binding protein)
- FTH1 (ferritin heavy chain 1)
- G6PD (glucose-6-phosphate dehydrogenase)
- GARS1 (glycyl-tRNA synthetase 1)
- GAS1 (growth arrest specific 1)
- GPC1 (glypican 1)
- GPNMB (glycoprotein nmb)
- GPX2 (glutathione peroxidase 2)
- GSN (gelsolin)
- GSTA4 (glutathione S-transferase alpha 4)
- GULP1 (GULP PTB domain containing engulfment adaptor 1)
- H2BC21 (H2B clustered histone 21)
- HAL (histidine ammonia-lyase)
- HMGCR (3-hydroxy-3-methylglutaryl-CoA reductase)
- HMGCS1 (3-hydroxy-3-methylglutaryl-CoA synthase 1)
- HMOX1 (heme oxygenase 1)
- HPGD (15-hydroxyprostaglandin dehydrogenase)
- IARS1 (isoleucyl-tRNA synthetase 1)
- ID4 (inhibitor of DNA binding 4)
- IDH1 (isocitrate dehydrogenase (NADP(+)) 1)
- IDI1 (isopentenyl-diphosphate delta isomerase 1)
- IFI6 (interferon alpha inducible protein 6)
- IFITM1 (interferon induced transmembrane protein 1)
- INHBA (inhibin subunit beta A)
- INHBE (inhibin subunit beta E)
- INSIG1 (insulin induced gene 1)
- IRS2 (insulin receptor substrate 2)
- LDLR (low density lipoprotein receptor)
- LSS (lanosterol synthase)
- MSMO1 (methylsterol monooxygenase 1)
- MTHFD2 (methylenetetrahydrofolate dehydrogenase (NADP+ dependent) 2, methenyltetrahydrofolate cyclohydrolase)
- NPC1 (NPC intracellular cholesterol transporter 1)
- NPY1R (neuropeptide Y receptor Y1)
- NUPR1 (nuclear protein 1, transcriptional regulator)
- PCK2 (phosphoenolpyruvate carboxykinase 2, mitochondrial)
- PENK (proenkephalin)
- PGD (phosphogluconate dehydrogenase)
- PHGDH (phosphoglycerate dehydrogenase)
- PMAIP1 (phorbol-12-myristate-13-acetate-induced protein 1)
- POLD4 (DNA polymerase delta 4, accessory subunit)
- PPARG (peroxisome proliferator activated receptor gamma)
- PRUNE2 (prune homolog 2 with BCH domain)
- PSAP (prosaposin)
- PSAT1 (phosphoserine aminotransferase 1)
- PTGDS (prostaglandin D2 synthase)
- PTGIS (prostaglandin I2 synthase)
- PXMP2 (peroxisomal membrane protein 2)
- RHOV (ras homolog family member V)
- SARS1 (seryl-tRNA synthetase 1)
- SC5D (sterol-C5-desaturase)
- SCD (stearoyl-CoA desaturase)
- SEL1L3 (SEL1L family member 3)
- SERPINF1 (serpin family F member 1)
- SGK1 (serum/glucocorticoid regulated kinase 1)
- SH3BGRL (SH3 domain binding glutamate rich protein like)
- SLC1A4 (solute carrier family 1 member 4)
- SLC38A1 (solute carrier family 38 member 1)
- SLC3A2 (solute carrier family 3 member 2)
- SLC7A11 (solute carrier family 7 member 11)
- SLCO4C1 (solute carrier organic anion transporter family member 4C1)
- SMCO4 (single-pass membrane protein with coiled-coil domains 4)
- SPP1 (secreted phosphoprotein 1)
- SQLE (squalene epoxidase)
- SREBF2 (sterol regulatory element binding transcription factor 2)
- SULF1 (sulfatase 1)
- SULT1C2 (sulfotransferase family 1C member 2)
- THBS2 (thrombospondin 2)
- TMEM176B (transmembrane protein 176B)
- TMEM97 (transmembrane protein 97)
- TPP1 (tripeptidyl peptidase 1)
- TRIB3 (tribbles pseudokinase 3)
- TRIM16 (tripartite motif containing 16)
- TSC22D3 (TSC22 domain family member 3)
- TXNRD1 (thioredoxin reductase 1)
- VAT1 (vesicle amine transport 1)
- WARS1 (tryptophanyl-tRNA synthetase 1)
- XIST (X inactive specific transcript)

Down-regulated or lower (58):
ADD3 ADM APOA2 BNIP3 CCDC86 CCL2 CCND1 CEP170 CXCL1 CXCL8 DDX3Y EAPP EEF1A2 EFHD2 ENO1 FABP5 FAM162A FKBP14 GALNT3 GLIPR1 HES1 IER3 ITGA6 KIF20A KRT19
LOX LTF LXN MAGEA12 MAGEA3 MAGEA6 MAPK13 MEST MYCBP MYO10 NOTCH2 NT5E PFKP PHLDA1 PLK2 PLOD2 PRKCH PRR7 PSMD2 PUS7 RPP38 SLC16A3 SLC26A2 SLC2A1 SMAD3
SMURF2 SOX9 SPAG4 STC1 STK17A TGFBR2 TM4SF1 TMEM158
